# CRCGN015_MCF10A_48H:D07

Organism: Homo sapiens
Source: Harmonizome dataset Carcinogenome Chemical Perturbation Carcinogenicity Signatures
Set type: small molecule perturbation
Association: gene-small molecule perturbation associations by differential expression of gene following small molecule perturbation
Measurement: gene expression by L1000 assay

2,4-dinitrotoluene 99.96 um perturbation at 48 h in MCF10A (Carcinogenome)

Increased expression (23):
FBXL12, SMIM40, PKIG, DDR1, USP7, UBL5, NT5DC2, NELFCD, VAPB, LSM8, WDR83OS, MOCS2, PPP1R13B, LCMT1, PIGH, CCNH, RNF170, SNRPF, BFAR, PLA2G12A, WIF1, NDN, CHMP2B

Decreased expression (20):
CYCS, PSMD10, LAP3, CHIC2, MT2A, KRT14, MORF4L2, TGM2, DUSP2, CSF1R, PIK3C2A, MAD1L1, LOC124907782, SRGN, GLOD4, STARD7, TH, VPS37B, ADGRG1, FCHSD2
